# LJP009 A375 24H-RAF 265-10

Organism: Homo sapiens
Source: Enrichr library LINCS L1000 Chem Pert
Set type: genes differentially expressed after treatment with a drug or compound
Resource: https://clue.io/

Up-regulated or higher (109):
- ACKR3 (atypical chemokine receptor 3)
- ADD3 (adducin 3)
- AHNAK (AHNAK nucleoprotein)
- ANXA1 (annexin A1)
- ANXA4 (annexin A4)
- ARHGAP32 (Rho GTPase activating protein 32)
- ARHGEF3 (Rho guanine nucleotide exchange factor 3)
- ARMCX2 (armadillo repeat containing X-linked 2)
- ATF3 (activating transcription factor 3)
- ATF4 (activating transcription factor 4)
- ATP10B (ATPase phospholipid transporting 10B (putative))
- BEX3 (brain expressed X-linked 3)
- BEX4 (brain expressed X-linked 4)
- BST2 (bone marrow stromal cell antigen 2)
- C1RL (complement C1r subcomponent like)
- CASP1 (caspase 1)
- CBS (cystathionine beta-synthase)
- CCNG2 (cyclin G2)
- CCPG1 (cell cycle progression 1)
- CEP70 (centrosomal protein 70)
- CHI3L1 (chitinase 3 like 1)
- CLCN3 (Cl-/H+ antiporter 3)
- CLTB (clathrin light chain B)
- COL11A1 (collagen type XI alpha 1 chain)
- COL9A2 (collagen type IX alpha 2 chain)
- CRISP3 (cysteine rich secretory protein 3)
- CSRP1 (cysteine and glycine rich protein 1)
- CTSK (cathepsin K)
- DAG1 (dystroglycan 1)
- DCN (decorin)
- DDB2 (damage specific DNA binding protein 2)
- DDR2 (discoidin domain receptor tyrosine kinase 2)
- DDX17 (DEAD-box helicase 17)
- EFHC1 (EF-hand domain containing 1)
- ERBB2 (erb-b2 receptor tyrosine kinase 2)
- ERBB3 (erb-b2 receptor tyrosine kinase 3)
- FADS1 (fatty acid desaturase 1)
- GABARAP (GABA type A receptor-associated protein)
- GAS1 (growth arrest specific 1)
- GUSBP3 (GUSB pseudogene 3)
- H1-0 (H1.0 linker histone)
- H1-2 (H1.2 linker histone, cluster member)
- H2AC6 (H2A clustered histone 6)
- H2BC5 (H2B clustered histone 5)
- HIGD2A (HIG1 hypoxia inducible domain family member 2A)
- HLA-DQA1 (major histocompatibility complex, class II, DQ alpha 1)
- HMOX1 (heme oxygenase 1)
- IDH1 (isocitrate dehydrogenase (NADP(+)) 1)
- IRF9 (interferon regulatory factor 9)
- ITM2A (integral membrane protein 2A)
- ITPRID2 (ITPR interacting domain containing 2)
- KIF1A (kinesin family member 1A)
- KYNU (kynureninase)
- LCN2 (lipocalin 2)
- LIMCH1 (LIM and calponin homology domains 1)
- LY96 (lymphocyte antigen 96)
- MAGED2 (MAGE family member D2)
- MATN2 (matrilin 2)
- MEF2C (myocyte enhancer factor 2C)
- MINDY1 (MINDY lysine 48 deubiquitinase 1)
- MSRB2 (methionine sulfoxide reductase B2)
- MTMR11 (myotubularin related protein 11)
- MVP (major vault protein)
- MXRA5 (matrix remodeling associated 5)
- MYLK (myosin light chain kinase)
- NEAT1 (nuclear paraspeckle assembly transcript 1)
- NUPR1 (nuclear protein 1, transcriptional regulator)
- OGT (O-linked N-acetylglucosamine (GlcNAc) transferase)
- OPHN1 (oligophrenin 1)
- OSR2 (odd-skipped related transciption factor 2)
- PECR (peroxisomal trans-2-enoyl-CoA reductase)
- PHGDH (phosphoglycerate dehydrogenase)
- PIR (pirin)
- PLAAT3 (phospholipase A and acyltransferase 3)
- PLAGL1 (PLAG1 like zinc finger 1)
- PLSCR3 (phospholipid scramblase 3)
- PRAF2 (PRA1 domain family member 2)
- PSAT1 (phosphoserine aminotransferase 1)
- PTGS1 (prostaglandin-endoperoxide synthase 1)
- R3HDM2 (R3H domain containing 2)
- RNASE1 (ribonuclease A family member 1, pancreatic)
- RPS27L (ribosomal protein S27 like)
- RPS6KA2 (ribosomal protein S6 kinase A2)
- SELENBP1 (selenium binding protein 1)
- SERPINB9 (serpin family B member 9)
- SHC1 (SHC adaptor protein 1)
- SHTN1 (shootin 1)
- SKAP2 (src kinase associated phosphoprotein 2)
- SLC67A1 (solute carrier family 67 member 1)
- SSPN (sarcospan)
- SST (somatostatin)
- STS (steroid sulfatase)
- SULT1A1 (sulfotransferase family 1A member 1)
- SVIL (supervillin)
- TAF10 (TATA-box binding protein associated factor 10)
- TAX1BP3 (Tax1 binding protein 3)
- TCTA (T cell leukemia translocation altered)
- TNFAIP2 (TNF alpha induced protein 2)
- TNNT1 (troponin T1, slow skeletal type)
- TP53 (tumor protein p53)
- TPP1 (tripeptidyl peptidase 1)
- TTC3 (tetratricopeptide repeat domain 3)
- UBA7 (ubiquitin like modifier activating enzyme 7)
- USP34 (ubiquitin specific peptidase 34)
- VAT1 (vesicle amine transport 1)
- VPS13B (vacuolar protein sorting 13 homolog B)
- WDR45 (WD repeat domain 45)
- XIST (X inactive specific transcript)
- ZMAT3 (zinc finger matrin-type 3)

Down-regulated or lower (112):
TFPI2, IGL, CD320, COL4A2, CST7, CKS2, BAZ1A, CDC20, PHLDA2, SNRPA1, CYTL1, RFC2, NOLC1, CEMIP2, MTCL1, MCM2, ENPP2, H2BC8, FOSL1, TOP2A, DUSP6, HMGA2, HES1, FABP5, FBP1,
BNIP3, POLE2, CCND1, PNP, CD24, IGHM, EIF1AY, HOPX, MCM6, GINS1, CCNA2, TCL1A, MAD2L1, HBEGF, BIRC5, SLBP, IGFBP7, UBE2C, CD79A, H4C3, NOP56, TRIP13, SLCO4A1, SLC5A3, TMEM97,
PAX5, RRM2, PHLDA1, PARP1, DKK1, AMIGO2, TLR4, CXCL1, HSPH1, GEM, HSPD1, DUSP4, CHGB, STK17A, SLC16A3, PCLAF, NETO2, GZMB, S100A2, HPRT1, GINS2, VDAC1, FKBP11, CYP1B1, CRYBG1,
COL6A3, DTL, SPRY2, GTPBP4, KIT, CD19, SERPINA1, NT5E, NFIB, IGF1R, EREG, STMN1, ITGB5, IER3, SNRPB, CCL5, EBP, TYMS, PCOLCE2, HSPA8, SLC20A1, PAICS, DUSP2, PDLIM1, PLAUR,
HELLS, SFRP1, ELK3, DDX3Y, BAG3, TFF3, AQP3, COL4A1, DSP, CA12, RAN, PRMT1
